Set: CPC006 SNGM 6H-vorinostat-10.0
Species: Homo sapiens
Database: Enrichr library LINCS L1000 Chem Pert
Set type: genes differentially expressed after treatment with a drug or compound
Resource: https://clue.io/

Up-regulated or higher (62):
ACKR4, ALAS1, ALG8, AP1G2, AP1S2, ARHGAP35, ATIC, ATN1, BAZ2A, BRD3OS, CCDC144A, CCNA1, CCND2, CD163, CD4, CDK16, CHRD, CLCN7, COCH, COL18A1, CSF2, CYP2E1, DHX32, DTNA, DUSP14,
EPB41L1, FBXO24, GADD45A, GINS3, GLI2, GSTM1, HAVCR1, ITSN2, KLK8, LHFPL6, LIMCH1, LOC220594, MAP3K4, MARS1, MUC1, NEU2, NPRL3, NPTN, NR0B1, NR0B2, NR4A2, NRXN2, OGDH, OTOF, PATJ,
POU3F2, PPP2R5D, PROS1, PRY, PTBP2, PTMA, RAB3GAP2, ST3GAL6, TAF7L, TALDO1, TCF20, UGDH

Down-regulated or lower (118):
FASTKD2, TCERG1, KDSR, ASIC2, CDHR1, JMJD6, BBS4, NUS1P3, RECK, FHL1, CBLB, LINC01565, AHNAK, HEBP1, ATG9A, AP1M2, MNAT1, FOXI1, PCLAF, RAC2, CADM4, CCL5, EFHD1, ATP2C1, DAXX,
BTF3P11, GAPDH, EHD1, TUBB6, PGRMC1, TRMT5, ERLIN1, SH3BP5, FBLN1, HLTF, HDAC6, SMNDC1, CRYZ, DTX3, ASGR1, CASP3, PRDX6, CCND1, DMAC2L, LAMB4, RAB3GAP1, DYRK1B, DNAJC4, NIPSNAP1, ELF5,
CDK5R1, SUGCT, ABHD2, IL6, GRID2, DNASE1L1, ADRA1A, CYTH1, GUF1, FGFR2, CSPG5, ASGR2, MAPKAPK2, RNPS1, ACO2, PRB1, ADAR, DDX28, DMP1, NOSIP, DOCK6, HCN2, ARIH2, METRN, FTSJ1,
CHPF2, RUVBL1, CSN1S1, RFX5, FN1, SNX13, GABRA4, AARSD1, CREB3L1, DGCR6L, DNAJC12, DNAH17, CD28, CD244, ALX3, ARHGEF12, SLC37A4, FPGT, GNPDA1, CXCR4, NELFB, RBM15B, PIK3C2B, CCHCR1, AASDHPPT,
EHMT1, IL16, SPATA6L, NR1H2, ATP6V1D, FAM163A, HLF, ADM, CLDN7, CEP83, ARL4A, STXBP1, EIF1AX, MBOAT7, CD55, ALMS1, NUSAP1, HLA-DMA
